# CRCGN017_MCF10A.TP53.M_24H:E19

Organism: Homo sapiens
Source: Harmonizome dataset Carcinogenome Chemical Perturbation Carcinogenicity Signatures
Set type: small molecule perturbation
Association: gene-small molecule perturbation associations by differential expression of gene following small molecule perturbation
Measurement: gene expression by L1000 assay

triphenylphosphine oxide 96.68 um perturbation at 24 h in MCF10A.TP53.M (Carcinogenome)

Increased expression (6):
- GNA15 (G protein subunit alpha 15)
- CXCR4 (C-X-C motif chemokine receptor 4)
- HLA-DRA (major histocompatibility complex, class II, DR alpha)
- STK10 (serine/threonine kinase 10)
- FKBP9 (FKBP prolyl isomerase 9)
- TCFL5 (transcription factor like 5)

Decreased expression (14):
- CHIC2 (cysteine rich hydrophobic domain 2)
- SCYL3 (SCY1 like pseudokinase 3)
- IFRD2 (interferon related developmental regulator 2)
- TMEM115 (transmembrane protein 115)
- TOR1A (torsin family 1 member A)
- ADRB2 (adrenoceptor beta 2)
- NT5DC2 (5'-nucleotidase domain containing 2)
- PPP2R5E (protein phosphatase 2 regulatory subunit B'epsilon)
- APEH (acylaminoacyl-peptide hydrolase)
- RGS2 (regulator of G protein signaling 2)
- TCEA2 (transcription elongation factor A2)
- FAIM (Fas apoptotic inhibitory molecule)
- ATP6V0B (ATPase H+ transporting V0 subunit b)
- MMUT (methylmalonyl-CoA mutase)
